# BRD-K84203638_4-[(1-methyl-2-oxo-1,2-dihydroquinolin-4-yl)oxy]-N-(4-methylpyridin-2-yl)butanamide_A375_6.0_h_10.0_um

Organism: Homo sapiens
Source: Harmonizome dataset LINCS L1000 CMAP Signatures of Differentially Expressed Genes for Small Molecules
Set type: small molecule perturbation
Association: gene-small molecule associations by differential expression of gene following small molecule perturbation
Measurement: gene expression by L1000 assay

Increased expression (156):
1060P11.3, A2M, ACP3, ADAMDEC1, AKR1B10, AMD1, ARPP19, ASAH1, ATF3, ATP1B1, BBOX1, BCL2A1, BCL6, BEX4, BIRC7, BTG2, BTG3, CAMK2N1, CCK, CD36, CD48, CD52, CD59, CDC42, CDH6,
CDKN1A, CHI3L1, CITED2, CKB, CLCA4, CLIC5, CPE, CRKL, CSTA, CTTN, DEFA4, DIDO1, DNAJB9, DUSP2, EGR1, EGR2, EGR3, ENPP2, EPHX1, ETS2, EZR, F11R, FAM171A1, FASTKD5, FBXO11,
FGFR1, FGFR3, FKBP1B, FN1, FOS, GADD45B, GCG, GJA1, GLUL, GNAI1, GSN, GSTT1, H1-2, H2AC6, H2BC21, H2BC8, HIC2, HLA-DQA1, HOXA5, HP, HSBP1, HSPA13, HSPA1A, ID2, ID3,
ID4, IER3, IFRD1, IGF1, IGLL1, KLF10, KLHL21, KRT23, KRT5, LAPTM4B, LCN2, LGALS2, MAFB, MAPK1, MCL1, MIR22HG, MLF1, MMP10, MMP9, MPO, MSMB, MT1M, NFIL3, NR4A1, NR4A2,
NR4A3, NRAS, NRIP1, ODC1, OLFM4, ORM1, PCK1, PCSK6, PELI1, PLEKHF2, PMAIP1, PPP1CB, PPP1R15A, PRKAR2B, RAB11FIP1, RARRES2, RBP1, RGCC, RMND5A, RNF11, RNF139, RRAD, S100A8, SELENBP1, SEPTIN2,
SERPINA1, SFN, SGK1, SH3BGR, SIK1, SKP1, SNAI2, SOD2, SON, SORT1, SOX4, SPON1, SST, STIMATE, STK17B, TACSTD2, THBS1, TMEM45A, TMEM50B, TNNT1, TOX, TUBA1A, TUSC3, TXNIP, UBE2D1,
UGCG, UGT2B17, VAMP3, VNN1, WDR47, XIST

Decreased expression (176):
ABCA1, ABCC3, ACOX2, AMACR, ANKRD17, ANKRD36B, AP5M1, ARID4B, ASPM, ASXL2, ATF7IP, ATP13A3, ATR, AVL9, BAZ1A, BLM, BRCA1, C2CD5, CA12, CARMIL1, CASP8AP2, CBX5, CCND2, CCNF, CD58,
CDC25B, CDK12, CDK14, CEMIP, CEMIP2, CEP170, CEP192, CEP55, CHD9, CNOT4, CPD, CRK, CRYBG1, CSNK2A2, CSTF3, DCAF10, DENND4C, DIXDC1, DMXL2, DPP8, DST, EDEM3, EDRF1, EFL1, EGFR,
EHBP1, EIF4ENIF1, ELOVL6, EPB41L4B, ERBB3, ETV1, FAM216A, FBXW2, FMOD, FNDC3B, FOXD1, FXYD5, GALNT6, GOLGA8A, GPRC5A, GSAP, HMGA2, INTS6, JADE1, JADE2, KCNN4, KEAP1, KIAA0485, KIF14, KIF3B,
KMT5B, KPNB1, KRIT1, KRT18, KRT7, LARP4, LOC100272216, MACF1, MAP2K5, MBNL2, MCM10, MED13, MELK, MET, MGA, MGLL, MPHOSPH8, MTCL1, MYOF, N4BP2L2, NAV2, NCOA6, NEMP1, NF1, NFIB,
NFX1, NIPBL, NMT1, NOC3L, NOTCH2NLA, NPAT, NRCAM, NRN1, NUP62, PCM1, PDLIM5, PDS5A, PFKP, PIK3R4, PIP4K2B, PLAC8, PLEKHA5, PMS1, POP4, PPARG, PPFIBP2, PPP1R10, PTGES, RAB3GAP2, RALGAPA1,
RBM26, RBM47, RBPMS, RNF111, RNF128, RPL31, RXYLT1, SCAF11, SENP6, SETD5, SETDB1, SETX, SH3BP4, SLC25A13, SLC7A1, SPG11, SUPT20H, SUZ12, SYNRG, TASOR, TBC1D31, TBL2, TCERG1, TDP1, TERF2,
TIA1, TIMM9, TLK1, TMEM63A, TOM1L1, TOPBP1, TRAPPC12, TRIM14, TRIM44, TRIP6, TRRAP, TSEN2, TSPAN8, TUBGCP3, UPF3A, VCAN, ZBTB35, ZC3H13, ZC3H4, ZHX2, ZKSCAN1, ZMIZ1, ZNF146, ZNF451, ZNF573,
ZNF638
